Organism: Rattus norvegicus
Source: Enrichr library DrugMatrix
Set type: genes differentially expressed in rat or human cells and tissues after a compound
Resource: https://ntp.niehs.nih.gov/drugmatrix/

Up-regulated or higher (293):
Gfm1 Mrpl17 Adra2b Spp2 Tubb4b Coq10a Eif5 Ubr4 Akr1c14 Serpina3c Taldo1 Nsun2 Psma2 Psmd6 Mrpl42 Mtch2 Chst10 Epcam Rcl1 Slc22a1 Hprt1 C18h18orf32 Cops4 Hacl1 Vmp1
Kgd4 S100b Nqo1 Rab5if Lamtor4 Ccdc51 Rad23b Sec22b Usp5 Kmo Gnmt Atp6v1c1 HSD3B Polg2 Zfand6 Atp5mf Nptxr Ndufb5 Mrpl16 Sigmar1 Cyp3a23-3a1 UGT1A6 Aldh3a2 Cdo1 Ppdpf
Naxe Atp5po Tmem14c Serpina10 Tars1 Eif3g Echdc2 Rps15 Prdx2 Cyp2u1 Pop5 Adh1c Dync1i2 Rpl32 Cyp2c6 Grhpr Trir Rps3a Sert1 Gne Pkdcc Rarres2 Mrpl53 Nsa2 Mrps14
Cyp7a1 Ppp4r3a Slc37a4 Gsta3 Ehhadh Cxcl1 Cfap20 Glod5 Tmem256 Pole4 Msmo1 Ptgis Rpl18 Fads1 Serpind1 Hbs1l Retreg1 Mrps24 Eef1b2 Sephs2 Stmp1 Lamp1 Fermt2 Phpt1 Mrpl30
Pxmp2 Asgr2 Eif2s1 Serping1 Med4 Rps6 Bcas2 St3gal6 Mgst1 Fcna Mrps16 Dcxr Dhrs1 Rpl12 Apoc1 Sult2a1 Marchf6 Ubl4a Apoe Cyp3a18 Yipf1 Fth1 Psma6 Tnfaip1 Sc5d
Tsc22d1 Atp5f1c Dazap1 Pfdn1 Alad Eif2s2 Cstb Adora3 Mrpl18 Nlgn2 Cideb Pxmp4 Popdc2 Ptgr2 Fmo1 Tmem126a Acadvl Pigu Trap1 Phb2 Apoa5 Gtf2h5 Mrpl11 Fetub Pacc1
Cxcl12 Nedd4l Hspa8 Pklr Polr2i Lamtor1 Idi1 Uxt Vkorc1 Ang Snx5 Anapc11 Fmc1 Perp Pfkfb1 Procr Rida Samm50 Tmem11 Ssna1 Itih4 Ppcs Dram2 Pabir1 Gstt3
Pold4 Rpl21 Ahcy Hoga1 Khk Tollip Ndufaf8 Mrps35 Ei24 Ciao2a Cox19 Micos10 Anapc2 Rraga Apoa1 Arap1 Mrps23 Psmd12 Abcb11 Plbd2 Acat1 Cdc50a Gc Rps19 Dgat2
Gbe1 Nrep Pyroxd2 Alb Glyatl2 Ndufb8 Orm1 Puf60 Srd5a1 Polr2c Hadh Aox1 Mcee Gadd45gip1 Comt Sdhb Hsbp1 Nit2 Farsb Slc66a2 Tacr1 Bsg Cops9 Maf1 Uqcrh
Rpl23 Rnase4 Dnd1 C7h8orf82 Smad5 Osgin1 Cmbl Cyb5a Cox14 Rps11 Gk Rbbp7 Rps17 Rtcb Akap4 Gusb Selenop Capn15 Prph Pmvk Dus1l Cyp1a2 Lactb2 Serp1 Pts
Lamtor2 Ndufb11 Pccb Mvk Sar1b Lage3 Inmt Ugdh Rexo2 Esd Chchd3 Cnpy3 Fam120a Bet1 Banf1 Ctsl Pbld1 Atp5mc3 Mrps18b Kat5 Prdx1 Smim14 Mtarc1 Bag6 Ldha
Cpt1a Plau Ibsp Psmd3 Fads2 Psmb3 Urah Nr1h3 Msrb1 Vps29 Pet100 RGD1565157 Gch1 Immt Rnls Rps10 Baat Gsta2

Down-regulated or lower (307):
Wdr13, Herpud1, Cela1, Sod2, Tmbim6, Cdv3l1, Wdr83os, Swi5, Gldc, Rnpep, Amfr, Atp6ap2, Hikeshi, Aifm1, Ncl-ps1, Ntmt1, Hao2, Ndufa5, LOC685548, Smpd1, Tmed7, Inhbe, Cyp2c22, Nnt, Tmed2,
Apoa2, C2, Hsd17b6, Hspe1, Trappc2l, Mat1a, G0s2, C3, Use1, Sptbn1, Acox2, Slc38a2, Tagln2, Ltap1, Anp32a, Rps20, Bckdhb, Slco1a1, Sdf2l1, Insig2, Myd88, Scp2, Acaa1b, Selenof, Havcr1,
Tsku, SULT1C1, Pah, Pemt, Srsf5, F10, Pnp, Psme1, Prelid1, Psmc2, Cpn1, Rbm25l1, Nfe2l2, Fbxw5, Rpl6, Rps8, G6pc1, Ankrd13c, Rab6a, Ppp1r3c, Ufsp2, Cyp51, Egfr, Acadl, Rpl39,
Ctsc, Uso1, Eef2, Tcp1, Fgb, Auh, Ndufb10, Pmpca, Pitpnb, Ces1c, Derl1, Ube2b, Cryzl1, P4hb, Spcs3, Akr1a1, Gucy1b2, Slc25a25, Cdh1, Ttc19, Pttg1ip, Cth, Azgp1, Cyp2e1, Dusp7,
Lamp2, Xylb, Mal2, Atp5mc2, Dab2ip, Copz1, Hacd2, Kynu, Rbp1, Timm8a1, Cycs, Serpina3n, Asgr1, Numb, Dpys, LOC100910973, Acp2, Canx, Ldhal1, Diaph1, Tspan12, Myh9, Mdh2, Sub1, Sparc,
Ostf1, Cpb2, Acad8, Erlin1, Tnfrsf9, Cyp2f4, Clec4f, Ugp2, Mrfap1, Bkgd, Sdhd, Enpp2, Mst1, Dstn, Cul3, Pgam1, Tstd3, Hnrnpk, S100a16, Srrm2, Clu, Pgrmc1, Zfp354a, Rbm8a, Nedd4,
Tat, Prodh2, Hsd3b7, Cyp4f6, Pon1, Tprg1l, Reep6, Hp, Hnrnpm, Ece1, Tmpo, Churc1, Csad, Nr1h4, C9, Sult1a1, Pdia3, Furin, Arf5, Vdac2, Mbl1, Cebpa, C1s, Mrpl15, Gda,
Dpyd, Sorbs2, Hspa5, Hal, Acsl1, Lsr, Nherf1, Sec11c, Creg1, Map2k5, Dhtkd1, Serpina3m, Cdc42, Cmc1, Agxt2, Cd74, Tle5, Txndc12, Hrg, Cp, Akr1d1, Btbd2, Enpep, Ndufv2, Lcat,
C13h1orf115, Pdia4, Desi2, Slc27a2, F5, Psma4, Acads, Tmem223, Ifrd1, Bri3, Rnf10, Mtus1, Acaa2, Hmgcs1, Atp5f1a, Hpn, C1qb, Txnip, Prdx4, Nedd8, Rab11a, Timm23, Wbp2, Ppp1cb, Gstm1,
Ndufa3, Abcc6, Nipsnap3a, Isca2, Ndufb7, Tmed9, Xirp1, Trim11, Mfn2, Plpp3, Cd99l2, Snrpel1, Ethe1, Stac3, Retsat, Cd302, Vtn, Il1rap, Fasn, Ap2m1, Eci3, Proc, Arg1, Akr7a3, Fabp1,
Adtrp, Nme3, Slpi, Tmem176a, Acly, Plg, Cdip1, C17h6orf62-ps1, Cfi, Cyp2c11, Haao, Sds, Echs1, Ca3, Gabarap, Fbxo9, Npm1, Sumo3, Kat2b, Nfib, Slc22a7, Amacr, As3mt, Fbp1, Nme2,
Yrdc, Ak3, Rnasek, Pck1, Adamts1, Tmem97, Tent2, Slc2a2, C4bpa, Zfp36l1, Tmed10, Slc10a1, Gdi2, RT1-Da, LOC100125365, Sparcl1, Ugt2b15, Sult1e1, Camk1, Bltp1, Atp5pb, Ssx2ip, Plrg1, Cxcl9, Cyp2a2,
C1h11orf58, Secisbp2l, Acyp1, Clpx, Fmo5, CES5, Pdia5

Gene list: Nevirapine-29 mg/kg in Saline-Rat-Liver-0.25d
